CPC007 A549 24H-BRD-A47816767-10.0
Homo sapiens, Enrichr library LINCS L1000 Chem Pert

Set type: genes differentially expressed after treatment with a drug or compound
Resource: https://clue.io/

Up-regulated or higher (98):
IFI44L, AKAP9, AP1S1, AFF1, CYP3A43, KIFC3, CGREF1, MAPRE3, NOSIP, PAF1, SLC5A6, TMED10, BRCA2, NDUFAF5, CEP76, CEP43, C2CD5, ITGBL1, CFH, SHB, MEST, ASGR2, PPP2R5D, DAPK1, ADCY2,
FXR1, HNRNPDL, APIP, APOC4, ATP2B1, HIP1R, ZNF862, CD55, LINC00574, GHR, ALMS1, SNCA, ADAM20, LMO4, CRBN, CD6, FBXO7, MDN1, DPYSL4, TCERG1, ZNF83, ABCC8, PSG3, CSPG4, CACNG4,
FZD9, BBIP1, ABCC6, H1-10, ZNF669, CAST, GNAI3, ARSD, BEX4, GPC4, COCH, DNPEP, CYP2W1, SLC1A4, ITGA8, BCL7A, CBLL1, RSU1, KAZALD1, CCDC85B, ZNF821, CD53, TMEM267, ITGA10, FOXRED2,
TRIM13, AVEN, CH25H, EIF3G, FERMT2, HCRT, CACNG5, COMT, PIGF, WASHC3, KCNJ12, ADCYAP1, CASKIN2, CAPN1, CCNC, IFT122, CDCA4, ANAPC5, GRID2, ADAMTS8, APC2, ATP6V0A2, KDM4B

Down-regulated or lower (62):
- CD4 (CD4 molecule)
- CALML5 (calmodulin like 5)
- KLF3-AS1 (KLF3 antisense RNA 1)
- ADAMTS7 (ADAM metallopeptidase with thrombospondin type 1 motif 7)
- ARID4B (AT-rich interaction domain 4B)
- CDH10 (cadherin 10)
- FOLH1 (folate hydrolase 1)
- PSMB10 (proteasome 20S subunit beta 10)
- HYOU1 (hypoxia up-regulated 1)
- CDC16 (cell division cycle 16)
- ASB8 (ankyrin repeat and SOCS box containing 8)
- EED (embryonic ectoderm development)
- PARP2 (poly(ADP-ribose) polymerase 2)
- EHMT1 (euchromatic histone lysine methyltransferase 1)
- ATP2A3 (ATPase sarcoplasmic/endoplasmic reticulum Ca2+ transporting 3)
- CALU (calumenin)
- ABCG1 (ATP binding cassette subfamily G member 1)
- CAPZA2 (capping actin protein of muscle Z-line subunit alpha 2)
- TMEM109 (transmembrane protein 109)
- PBX1 (PBX homeobox 1)
- AK2 (adenylate kinase 2)
- IDH3A (isocitrate dehydrogenase (NAD(+)) 3 catalytic subunit alpha)
- RETREG2 (reticulophagy regulator family member 2)
- DICER1 (dicer 1, ribonuclease III)
- IGHM (immunoglobulin heavy constant mu)
- RALGDS (ral guanine nucleotide dissociation stimulator)
- GMNN (geminin DNA replication inhibitor)
- CCHCR1 (coiled-coil alpha-helical rod protein 1)
- CCND3 (cyclin D3)
- PTK2B (protein tyrosine kinase 2 beta)
- CBFA2T2 (CBFA2/RUNX1 partner transcriptional co-repressor 2)
- CBLB (Cbl proto-oncogene B)
- WASF3 (WASP family member 3)
- HSP90AB1 (heat shock protein 90 alpha family class B member 1)
- GAPDH (glyceraldehyde-3-phosphate dehydrogenase)
- GPLD1 (glycosylphosphatidylinositol specific phospholipase D1)
- CELA2B (chymotrypsin like elastase 2B)
- SESN1 (sestrin 1)
- PRKCI (protein kinase C iota)
- ANO2 (anoctamin 2)
- RNMT (RNA guanine-7 methyltransferase)
- PMEPA1 (prostate transmembrane protein, androgen induced 1)
- BBS4 (Bardet-Biedl syndrome 4)
- GABRG2 (gamma-aminobutyric acid type A receptor subunit gamma2)
- NALF2 (NALCN channel auxiliary factor 2)
- HSPH1 (heat shock protein family H (Hsp110) member 1)
- MELK (maternal embryonic leucine zipper kinase)
- CCL5 (C-C motif chemokine ligand 5)
- DAXX (death domain associated protein)
- GTF2E2 (general transcription factor IIE subunit 2)
- SMG7-AS1 (SMG7 antisense RNA 1)
- GIT2 (GIT ArfGAP 2)
- DNAI2 (dynein axonemal intermediate chain 2)
- TNIP1 (TNFAIP3 interacting protein 1)
- PTPRF (protein tyrosine phosphatase receptor type F)
- OXCT1 (3-oxoacid CoA-transferase 1)
- COPS7B (COP9 signalosome subunit 7B)
- COPS8 (COP9 signalosome subunit 8)
- AMT (aminomethyltransferase)
- HTATSF1 (HIV-1 Tat specific factor 1)
- CYP1A1 (cytochrome P450 family 1 subfamily A member 1)
- FERMT2 (FERM domain containing kindlin 2)
